Gene set: BD-23-MT28_10uM
Species: Homo sapiens
Database: Harmonizome dataset NIBR DRUG-seq U2OS MoA Box Gene Expression Profiles
Description: Dose=10uM, Mifepristone, Glucocorticoid Receptor (GR) Antagonists;Androgen Receptor Ligands;Progesterone Receptor Antagonists;Internal Ribosomal Entry Site (IRES) Inhibitors targeting ALPI, ALPL, ALPP, AR, NR3C1, PGR (Novartis, 55245)
Link: https://pubchem.ncbi.nlm.nih.gov/compound/55245
Set type: drug perturbation
Association: gene-drug perturbation associations by differential expression of gene following drug perturbation
Measurement: gene expression by RNA-seq

Increased expression (113):
RPL28, RPLP1, RPLP2, RPL13A, RPS11, MT1E, MRPL13, RPL18A, FAU, RPS5, HDAC5, RPS9, ATP6V0B, PHPT1, FTL, CRYAB, RPL15, RACK1, TMSB10, NME1-NME2, RPL23, RPL27A, EIF4EBP1, TIMP1, RPS19,
RPS18, RPS16, RPL7A, C19orf33, SSR4, UBA52, RPS17, PFDN5, RPL18, RPS21, ELOB, RPL10A, RPL19, RPS13, SERF2, MZT2B, EEF1D, RPS27A, NNMT, RPS15, C12orf57, GUK1, COX4I1, MT2A, RPL8,
MYL12B, GSTP1, RPS20, TSTD1, UXT, BEST1, FTH1, RPL9, BEX2, RSL24D1, RPL27, RPS23, RPL38, SCG5, UQCR10, RPL37, TRIP6, RPL35, BLOC1S1, RPL31, RPL26, RPSA, EIF3K, CHURC1-FNTB, RPL12,
RPS6, RPS24, CEBPD, DDTL, RPS2, PTP4A3, KRT18, RPS3, RPS10, MZT2A, RPLP0, RPS8, TMEM160, NDUFA11, LGALS1, PRDX5, NOP53, GPX4, MT1H, NAA38, GSTO1, RPS7, RPS27, ECI1, SUN3,
IFITM3, MT1X, NAXE, NDUFB11, LGALS3, S100A6, TNNT1, UBC, RPL22, NQO1, RPL5, RPL36, NDUFB2

Decreased expression (39):
- NFKBIA (NFKB inhibitor alpha)
- PGK1 (phosphoglycerate kinase 1)
- KRT75 (keratin 75)
- DNAJC5 (DnaJ heat shock protein family (Hsp40) member C5)
- LOC112694756 (uncharaterized LOC112694756)
- HNRNPD (heterogeneous nuclear ribonucleoprotein D)
- CTNNA1 (catenin alpha 1)
- DNAJB1 (DnaJ heat shock protein family (Hsp40) member B1)
- TPI1 (triosephosphate isomerase 1)
- HNRNPA2B1 (heterogeneous nuclear ribonucleoprotein A2/B1)
- TAGLN (transgelin)
- POTEF (POTE ankyrin domain family member F)
- TUBB (tubulin beta class I)
- MED10 (mediator complex subunit 10)
- FKBP4 (FKBP prolyl isomerase 4)
- PPM1G (protein phosphatase, Mg2+/Mn2+ dependent 1G)
- KRT81 (keratin 81)
- TMED9 (transmembrane p24 trafficking protein 9)
- SCD (stearoyl-CoA desaturase)
- CALB2 (calbindin 2)
- MARCKSL1 (MARCKS like 1)
- VCP (valosin containing protein)
- ST13 (ST13 Hsp70 interacting protein)
- ENO1 (enolase 1)
- CHTF18 (chromosome transmission fidelity factor 18)
- RPN1 (ribophorin I)
- KPNB1 (karyopherin subunit beta 1)
- PKM (pyruvate kinase M1/2)
- UBE2C (ubiquitin conjugating enzyme E2 C)
- SDC1 (syndecan 1)
- PCBP1 (poly(rC) binding protein 1)
- ATP6V0C (ATPase H+ transporting V0 subunit c)
- EIF3B (eukaryotic translation initiation factor 3 subunit B)
- COL1A1 (collagen type I alpha 1 chain)
- SF3A1 (splicing factor 3a subunit 1)
- EEF1A2 (eukaryotic translation elongation factor 1 alpha 2)
- HNRNPDL (heterogeneous nuclear ribonucleoprotein D like)
- TGFBI (transforming growth factor beta induced)
- SAFB (scaffold attachment factor B)
